Gene list: H19_DEPLETION_GDS4787_92_mouse_C2C12 myoblast cell line
Species: Mus musculus (genes given as human orthologs)
Database: Harmonizome dataset GEO Signatures of Differentially Expressed Genes for Gene Perturbations
Study: GDS4787
Link: http://www.ncbi.nlm.nih.gov/geo/query/acc.cgi?acc=GDS4787
Set type: gene perturbation
Association: gene-gene associations by differential expression of gene A following perturbation of gene B
Measurement: gene expression by microarray

Increased expression (265):
CEP55, CTHRC1, CFP, AIF1, BGLAP, PLEKHD1, KCNN3, H2AX, WDR19, FCER1G, TRIM67, PLAA, GRIN2C, FAS, TANC1, ASB2, ZBTB7B, DYNC1H1, EPC2, UTS2, IRF7, SESN2, LRRN1, KLHL31, ZBTB35,
LYRM9, C1QTNF3, PDIA2, DYDC1, SLC38A6, MYOG, SLC2A12, KCNH5, WNT9A, ESD, PARP14, RER1, KLHL1, GLRX5, MYLK2, USF2, SOX8, TMC4, ITGAX, ZNF266, PROX1, PRAG1, IL2RB, GADD45G, RNASE10,
MFAP3L, ACAT2, MEP1B, NNAT, MAB21L1, GSTA3, TMPRSS5, MRPL52, CHCHD10, CTRB2, CIART, LIF, ZBP1, KIFC2, HES1, GJC1, NRROS, ISG15, VSIG8, SNAI3, EIF3K, MYCBPAP, CANT1, STAMBP, CDC6,
KBTBD4, CPM, KCNH1, KCNJ10, KCNJ12, ALPK3, NUTM1, CPA1, GLE1, BEST1, MAN2A1, IFI44, HSD17B6, LYSMD4, MSN, SYNPO2L, MTA2, RS1, S1PR3, CDH15, CXCL10, DHX58, GAN, MYT1L, GEN1,
MRAP2, RAPSN, CAMK2B, CYRIA, SPMIP9, FLT1, KLF10, FAM135B, TAP1, CD302, TPBG, KRT15, CIMAP1D, MYORG, OLFML2B, FBLN7, FKBP15, DLL1, RDH5, PKDREJ, NGF, RAB19, SNCAIP, STYXL2, LGALS3BP,
SYDE1, H3C15, USP18, EME2, IRF4, SEC23B, TRIM5, KIF23, TTLL8, PGLYRP1, SENP1, OAS2, AVPR1A, VGLL3, RBM24, SMCO2, CTSA, NDUFS6, MAMSTR, TRIM32, DIO2, PAX7, HLA-E, GPR85, GJB3,
SGCA, MYL6B, IGSF9B, OR8I2, CAP2, LRRC30, ORC4, FOXH1, CMPK2, IL3RA, IFIT1B, OLFM1, GPATCH11, TCN2, RGS16, RPE65, PDE2A, RAX, GIMAP6, IRF9, HMOX1, RIGI, CD74, BMP6, AGBL1,
GSPT2, MFAP3, GASK1B, RSAD2, FAM107A, ZCCHC24, PHLDA2, GBP4, NOS1, TMEM119, APOD, FAM180A, PARP8, FGFR4, MMP15, SERPINE1, CSTF2T, TRIP12, MYOD1, SLC26A7, KCNQ4, IFIH1, LYPD5, KIF26A, MKNK1,
IRX1, TTC21A, SALL1, TTI1, GBP5, SWSAP1, TMPRSS13, STAT2, IFT25, FIGLA, CLSTN2, N4BP2L1, OR5K1, KLHL29, TGM2, DDX60, TTLL6, GUCY2F, EPB41L5, IFIT3, EPN3, SAMD9L, RHBDL1, FRMPD1, CLK3,
SPIRE1, ACY1, HJV, CXCR4, ANGPT4, MAP2K4, HEYL, CRYBG2, SYTL5, TBX19, CBFB, RFLNB, GBP7, CCDC148, CHRAC1, CFB, SLC35B4, TBX18, KRT72, CAPSL, MTIF3, OR6Y1, ATP2B4, LEAP2, XAF1,
ISLR, RAD1, CKLF, E2F2, WFDC9, TFF2, TTLL4, GPRC5C, PHLDB3, LIX1, SLC16A1, FANCM, EXOC5, RTP4, HSD17B2

Decreased expression (215):
AADAT, ACO2, ADAMTS1, AICDA, ALDH3A1, ALOX15B, AMOT, ANGPTL7, ANKRD42, APPBP2, ARNT, ARRDC3, ASIP, ATIC, B3GALT2, B3GALT6, BARD1, BATF2, BCCIP, BFSP1, CA1, CABYR, CACNA2D1, CALN1, CAMK1G,
CCNI, CD53, CDKN2C, CGAS, CHRNA9, CILP2, CLDN1, CLN5, CLPX, CMBL, CNMD, CNOT4, COL11A2, COL1A1, CPD, CPNE6, CRCP, CRX, CUL4A, CYP11B1, CYP2F1, DCN, DEDD, DENND3, DHX15,
DOCK4, DSG1, DSP, DUSP22, DYNC1I1, EDNRA, EGR2, EHMT1, EID1, EN1, ENPP2, EOGT, ERICH1, ETFB, ETV1, EXOC4, FAM131B, FDX1, FETUB, FEZ1, FGF10, FGF7, FKTN, FLII, FUT4,
GCLC, GLT1D1, GPI, GPR4, GUCY2C, GULP1, H19, H2AJ, HACL2, HDC, HGF, HLF, HPGD, HSD11B1, IDH3A, IER3IP1, IFT140, IFT81, IGFBP4, IL33, IL9, IRX2, JCAD, JUNB, KCTD21,
KDELR3, KERA, KITLG, L3HYPDH, LARGE1, LUM, LVRN, MAGEH1, MAGEL2, MAMDC2, MAP3K3, MC3R, MCMBP, MCTP1, MED23, MGP, MKRN3, MME, MMP16, MRPL33, MRPS15, NAA16, NBN, NFX1, NIBAN1,
OLFML2A, OR2AG2, PAH, PARD3, PCID2, PDGFRA, PENK, PHEX, PI15, PIAS1, PICALM, PID1, PLPP4, PLXDC1, PLXDC2, PNPLA8, PNPT1, PPIC, PPP1R37, PRICKLE1, PROCR, PSMA7, PTGFR, PTN, PTPN14,
PTPN22, PTTG1IP, PUS7, RACK1, RANBP3L, RASSF3, RCBTB1, RERG, RIPK4, RNF103, S100A5, SAP30BP, SCAMP5, SEC31B, SERPINE2, SFRP1, SLC1A3, SLC25A22, SLC36A4, SLC6A2, SLC9C1, SLPI, SMARCA2, SNX27, SOX13,
SPA17, SPATA32, SPON2, SQOR, SRD5A2, SRP19, STK32C, STX12, TCEA2, TCP11L2, TEX15, THBD, TMBIM4, TMEM150C, TMEM210, TMEM242, TMEM51, TMEM54, TMPRSS4, TNRC18, TSLP, TUBB, UBQLN3, VMAC, WASHC4,
XCL1, YEATS2, YIPF7, ZBTB7A, ZCCHC4, ZFP3, ZGLP1, ZNF3, ZNF358, ZNF443, ZNF474, ZNF518B, ZNF609, ZNF800, ZNF93
